STK19
Homo sapiens, Harmonizome dataset LINCS L1000 CMAP CRISPR Knockout Consensus Signatures

serine/threonine kinase 19. This gene encodes a serine/threonine kinase which localizes predominantly to the nucleus. Its specific function is unknown; it is possible that phosphorylation of this protein is involved in transcriptional regulation. This gene localizes to the major histocompatibility complex (MHC) class III region on chromosome 6 and expresses two transcript variants. [provided by RefSeq, Jul 2008] (NCBI Entrez Gene Database, 8859)

Link: https://ncbi.nlm.nih.gov/gene/8859
Set type: gene perturbation
Association: gene-gene associations by differential expression of gene A following perturbation of gene B
Measurement: gene expression by L1000 assay

Increased expression (250):
RPS4Y1, TAGLN, ASPN, TIMP3, BGN, PLS3, POSTN, MGP, COL10A1, ADGRF5, GTPBP8, ESD, XPO7, COMP, HPRT1, COL11A1, DPYD, COL2A1, LTBP2, TIMM9, SPARC, CD320, CDCA4, PDGFRL, EIF1AY,
DLGAP5, PRELP, TSPYL5, CRABP1, RFC3, DACT1, FMO2, CPVL, MDFIC, GLB1L2, AEBP1, HOPX, CCN2, ALG5, SDC1, RARRES1, CEP57, NSDHL, PLN, ATP10B, ICAM2, NEBL, BLTP2, BIRC5, FBP1,
SUB1, ACP5, FABP7, SLC25A15, RLIG1, FRZB, TMEM204, COX16, SERPINF1, ISOC2, CILP, SIVA1, CXCL14, NRN1, KDM5D, CXCL12, LTA4H, LXN, AKT3, SKIC8, ACTA2, PROM1, RXYLT1, ID1, CGRRF1,
SMCO4, LGALS13, RFC5, ANOS1, FKBP10, MAD2L1, SEH1L, POLE2, C7, ITGBL1, GALNT6, PLPBP, CLEC7A, GRP, HMGB1, GCH1, LSM5, SLC6A14, ARHGDIB, RPA3, UBE2S, TSPAN8, GSPT2, ADGRG6, AGPAT5,
GTF3A, PRKD3, CBX3, IGFBP2, CASP10, NKX2-1, MYL12B, THYN1, PRMT1, MYH10, PTTG1, HAUS7, DUOX2, GAS1, NUDT11, PPP2R3C, SLC25A6, STEAP1, ABHD10, MSMO1, POMZP3, COMMD8, AKR7A3, PKIA, CKAP2,
DCXR, GGH, NQO2, HMGB2, NPM3, NELL1, HS3ST2, PDLIM2, CETN2, MRPL57, HOXA5, PBK, ATF1, DENND1B, DCN, LSM6, B4GALT6, CRYBG1, CDKN3, MCUB, DCPS, CCNA2, SFRP4, RNASEH2B, ISL1,
PSMD13, ISLR, PELI1, CEL, TEX30, CSGALNACT1, KRCC1, ASNSD1, CREBL2, PARPBP, NEK2, NR2F1, ELK3, CMAHP, HMGB3, SPRED2, PIMREG, LZTFL1, RPL36, EXOSC8, SDHD, NOX4, PPP2R5E, BRCA1, CITED1,
IPO5, TMPO, RMI1, PIPOX, KIF18A, PTPN13, KIF15, DHCR7, TFCP2L1, MRPL23, USP1, NDC80, ZWILCH, UGP2, ENPP1, FBXO5, KIF23, PLSCR4, PLK1, CCDC85B, MOXD1, KCNJ16, ARHGAP15, OGN, RAB11A,
NOL4, ELN, ELOVL6, CEP15, AURKB, THBS2, SF3A2, CA9, TBX2, UBR7, FBXO34, CCL21, TMX4, ACYP1, MYH11, RDH11, AZF1, HMGN4, HAT1, DBF4, FAM216A, NTAQ1, GLS, FAM162A, BACE2,
KIF11, CRISPLD2, ARG2, NR2F2, BUB1, KIF18B, C1orf174, GINS2, LIPT1, AP3M2, SUMO3, FCN3, FZD6, ORC4, ANKRD49, POLR1D, IMPA2, CCNC, ANXA10, AKR7A2, CD58, LRRC15, PDS5B, AMD1, CHEK1

Decreased expression (249):
SCGB2A1, SCGB1D2, SCGB2A2, CA2, GRIA2, IFI6, IFI44L, PRAME, SERPINB2, XIC, MX1, HSPA1A, MSX1, EGR1, GJA1, IFI27, COL4A5, CLU, ADAMTS1, CDKN1A, WNT5A, ELANE, ISG15, SNAP25, HSPB1,
GADD45A, IFIT1, AGT, CAMK2N1, S100A9, C3, CTSA, PFKFB3, AQP3, SLPI, MID1IP1, CTSG, HSPB8, TPD52L1, SYT1, EGR3, MVP, KYNU, MAP4K4, EMX2, MITF, NR4A2, CRIP1, CST7, KRT23,
BASP1, DNAJA1, JUNB, GLRX, MAGEA3, ADM, SOX17, GSR, DSP, APOD, DUSP5, LAPTM4B, IFI44, SMAD3, GUSBP3, ZFP36, CX3CR1, DEFB1, KRT17, LYST, BTG1, MLPH, AHCYL1, HMOX1, DUSP10,
ENPP2, DNAJA3, IRS2, MYRF, TFPI2, IRF7, H2BC5, GRAMD2B, SLC1A3, MYOF, ITPRID2, FXYD3, GRB7, ZKSCAN1, TOB1, KLF4, SIK1, CXCL8, NCOA3, MS4A3, PIP, AZU1, FOXF1, HERC6, MYLIP,
DDIT3, IRF9, PRTN3, MGLL, PPP1R15A, KLF9, TRIP6, CA12, NRCAM, LRIG1, RHOB, SOX9, SLC38A1, MMD, RNF167, ACLY, TNC, CRISP3, STX16, AKR1C3, CSTA, CTSL, TPP1, MAF, ALOX5AP,
KLRK1, CITED2, PIP4K2A, RSRP1, PMP22, HOXB7, CPM, GAB2, SLC2A3, ATF3, CTSV, IRF8, OSR2, MAP7, FADS3, PLIN2, ADAMTS5, DST, SERPINI1, UCP2, CD69, PFKP, NPC1, RIN2, JMJD6,
LGALS3BP, TNFAIP2, GBP2, PMAIP1, LEF1, ATP2B4, PLTP, GPM6B, NCALD, MCM2, FOSL2, SRGN, PRSS21, P4HA2, PERP, COL15A1, VGLL4, ACKR3, RAI2, GSN, BIN1, DUSP2, H2BC9, EIF5A, RAB9A,
KANK1, PTCH1, B4GALT5, IER5, DIPK1A, COCH, TIPARP, CALML5, RRAGC, HOXB6, CYB5A, FGB, MAP1LC3B, KCNN3, RTN4, RCAN1, REEP1, MEIS1, IFI35, PAX5, ERBIN, MAN2A1, COG5, CAPN2, APLP1,
SECISBP2L, COL7A1, RUNX3, STC2, PFDN2, CHKB, AMIGO2, LTF, TOB2, WSB1, CST1, NEU1, PDE4DIP, PEG10, TTN, FOSB, XCL1, PPFIA1, TBC1D8, AHNAK, SALL1, SLC2A1, DDX21, TNFSF9, CEACAM1,
IFIT3, SPAG9, USP18, SSX1, MNDA, ABCF1, REL, CD9, SEPHS2, SLC30A1, RNASE2, EYA2, PLPP2, ACADVL, ADAM10, DYNLRB1, PLCB1, IGF2R, CNP, CTNNA1, SELENOP, GOLM1, GPR37, DAAM2
